BRD-K55446881
Homo sapiens, Harmonizome dataset LINCS L1000 CMAP Chemical Perturbation Consensus Signatures

Set type: small molecule perturbation
Association: gene-small molecule associations by differential expression of gene following small molecule perturbation
Measurement: gene expression by L1000 assay

Increased expression (58):
- PAFAH1B3 (platelet activating factor acetylhydrolase 1b catalytic subunit 3)
- NFKBIB (NFKB inhibitor beta)
- ST3GAL6 (ST3 beta-galactoside alpha-2,3-sialyltransferase 6)
- DCTN2 (dynactin subunit 2)
- PIP5K1B (phosphatidylinositol-4-phosphate 5-kinase type 1 beta)
- PAN2 (poly(A) specific ribonuclease subunit PAN2)
- CLTC (clathrin heavy chain)
- DCX (doublecortin)
- PLCB1 (phospholipase C beta 1)
- RAB6B (RAB6B, member RAS oncogene family)
- PRPSAP1 (phosphoribosyl pyrophosphate synthetase associated protein 1)
- CADPS (calcium dependent secretion activator)
- KATNBL1 (katanin regulatory subunit B1 like 1)
- IGHMBP2 (immunoglobulin mu DNA binding protein 2)
- ITGB2 (integrin subunit beta 2)
- TRIM2 (tripartite motif containing 2)
- PAFAH1B1 (platelet activating factor acetylhydrolase 1b regulatory subunit 1)
- ATAT1 (alpha tubulin acetyltransferase 1)
- P2RY1 (purinergic receptor P2Y1)
- ANK1 (ankyrin 1)
- TMEM183A (transmembrane protein 183A)
- PINK1 (PTEN induced kinase 1)
- AMPD1 (adenosine monophosphate deaminase 1)
- SYNGR3 (synaptogyrin 3)
- B9D2 (B9 domain containing 2)
- EXT2 (exostosin glycosyltransferase 2)
- OPTN (optineurin)
- SNHG20 (small nucleolar RNA host gene 20)
- LAX1 (lymphocyte transmembrane adaptor 1)
- ZNF23 (zinc finger protein 23)
- ASIC1 (acid sensing ion channel subunit 1)
- SV2C (synaptic vesicle glycoprotein 2C)
- POGLUT1 (protein O-glucosyltransferase 1)
- IRF1 (interferon regulatory factor 1)
- ERMP1 (endoplasmic reticulum metallopeptidase 1)
- ETHE1 (ETHE1 persulfide dioxygenase)
- MFSD6 (major facilitator superfamily domain containing 6)
- GREM1 (gremlin 1, DAN family BMP antagonist)
- SEC31B (SEC31 homolog B, COPII component)
- C1orf216 (chromosome 1 open reading frame 216)
- SLC2A5 (solute carrier family 2 member 5)
- PREP (prolyl endopeptidase)
- BBS10 (Bardet-Biedl syndrome 10)
- GALNT8 (polypeptide N-acetylgalactosaminyltransferase 8)
- TMOD2 (tropomodulin 2)
- SACK1E (scaffolding CK1 anchoring protein E)
- SSPN (sarcospan)
- HBS1L (HBS1 like translational GTPase)
- SEPTIN6 (septin 6)
- INPP4A (inositol polyphosphate-4-phosphatase type I A)
- ZNF518A (zinc finger protein 518A)
- HSPA12A (heat shock protein family A (Hsp70) member 12A)
- ESRRG (estrogen related receptor gamma)
- POMZP3 (POM121 and ZP3 fusion)
- ATP10B (ATPase phospholipid transporting 10B (putative))
- PPIP5K1 (diphosphoinositol pentakisphosphate kinase 1)
- SPATA2L (spermatogenesis associated 2 like)
- ZNF571 (zinc finger protein 571)

Decreased expression (45):
- ETV1 (ETS variant transcription factor 1)
- SUZ12 (SUZ12 polycomb repressive complex 2 subunit)
- PAICS (phosphoribosylaminoimidazole carboxylase and phosphoribosylaminoimidazolesuccinocarboxamide synthase)
- SPDEF (SAM pointed domain containing ETS transcription factor)
- PRKACG (protein kinase cAMP-activated catalytic subunit gamma)
- HLA-DOA (major histocompatibility complex, class II, DO alpha)
- CLEC2D (C-type lectin domain family 2 member D)
- MSH6 (mutS homolog 6)
- STAT5B (signal transducer and activator of transcription 5B)
- CHEK1 (checkpoint kinase 1)
- CHPT1 (choline phosphotransferase 1)
- RPS5 (ribosomal protein S5)
- SGK1 (serum/glucocorticoid regulated kinase 1)
- SPIB (Spi-B transcription factor)
- PTGDR2 (prostaglandin D2 receptor 2)
- MTMR1 (myotubularin related protein 1)
- FCER1A (Fc epsilon receptor Ia)
- NALF1 (NALCN channel auxiliary factor 1)
- KCNJ9 (potassium inwardly rectifying channel subfamily J member 9)
- CCDC177 (coiled-coil domain containing 177)
- CCR4 (C-C motif chemokine receptor 4)
- PHKG2 (phosphorylase kinase catalytic subunit gamma 2)
- SLC27A3 (solute carrier family 27 member 3)
- GH1 (growth hormone 1)
- ZNF749 (zinc finger protein 749)
- SOX1 (SRY-box transcription factor 1)
- SLC39A1 (solute carrier family 39 member 1)
- DEPDC5 (DEP domain containing 5, GATOR1 subcomplex subunit)
- PCBP1 (poly(rC) binding protein 1)
- ANXA5 (annexin A5)
- KRTAP2-4 (keratin associated protein 2-4)
- NAGLU (N-acetyl-alpha-glucosaminidase)
- TRPM1 (transient receptor potential cation channel subfamily M member 1)
- NECAP2 (NECAP endocytosis associated 2)
- GABRR2 (gamma-aminobutyric acid type A receptor subunit rho2)
- GSTT1 (glutathione S-transferase theta 1)
- PLIN1 (perilipin 1)
- CHAT (choline O-acetyltransferase)
- RPS2 (ribosomal protein S2)
- DYNC1LI2 (dynein cytoplasmic 1 light intermediate chain 2)
- WNT3 (Wnt family member 3)
- DCAF13 (DDB1 and CUL4 associated factor 13)
- FBXO38 (F-box protein 38)
- TGFBR2 (transforming growth factor beta receptor 2)
- SLC15A3 (solute carrier family 15 member 3)
